Organism: Homo sapiens
Source: Enrichr library L1000 Kinase and GPCR Perturbations
Set type: genes differentially expressed after knockdown, knockout, mutation or overexpression of the named gene
Resource: https://clue.io/

Up-regulated or higher (300):
ZNF337, ATP10A, CUX1, DOK1, EMP2, POLI, C14ORF56, C1orf116, FEN1, BRD8, PRKACG, IL1A, STRN, NPY4R, HCG4B, TCF12, FAM182A, LILRB3, SNRNP200, ALPP, KLK15, IFT20, ADAM15, RPGRIP1, MAP2K5,
ACR, VPS39, CCN5, DLST, PCDHB13, IQSEC3, KLHL27, H2AC17, USP32, ZBED4, CDH4, MBD1, RBFA, MATR3, PXDC1, FPR1, ATRN, LIN7C, LCAT, CCDC87, MX1, GRM2, SYNJ1, ALDH8A1, POLH,
MOGS, FAR2, DNAJB12, MAP3K7, QTMAN, AVEN, INSL6, NANS, MAN2B2, ATXN7L3B, LOC100506571, ZNF8, MED8, PNPLA3, TMA7, ACBD4, ZNF224, GPR4, RPL29, ULK4, NBEAL2, PEF1, DTNA, USP11, BEST1,
ETV6, PHF3, API5, OXCT2, CSNK1G1, DAAM1, MAFG, SULT4A1, B4GALT7, F10, FUT6, RLBP1, NPFF, SYNE1, MARCHF5, CFAP70, LSS, TGFA, ARK2N, GCC1, OR2S2, LILRB2, MTCL2, HOXA4, HACD1,
RRM1, CFLAR, PSMC5, SNAPC3, PREX2, MKRN3, BAZ2A, SLC15A2, OSR2, RNASEH1, TMEM39A, CS, MMP8, CLCN2, PFKFB1, BIRC7, ENTPD7, NAT9, AGT, SSBP1, BTN3A1, GRK1, CDHR5, VDAC2, DLGAP4,
LRRFIP1, RPLP0, SLC12A4, SMG7, CCNI, NOCT, GLUD2, RBMS2, TAF4B, ATP11A, GABRD, GPT, CACNA2D1, SEC63, RRP7A, KLHL24, GPC1, LAS1L, PCYT2, RFXAP, MYOD1, CLOCK, ATG10, IKZF4, SYNC,
PRSS23, PARP2, RAB11FIP3, CPSF1, SDHB, SOCS7, SERPINB7, ZNF493, FNTA, DYRK1A, CPA4, DDX23, NSUN5, RSPH14, DHX40, NUP214, KRT7, GPR75, PHF7, KCNA10, CDK5RAP3, CD4, SNRPA1, IGH, PML,
SMG6, OLA1, AGGF1, ZCCHC4, TP53I3, CLIC4, SPATA6, SIGLEC5, POU3F4, RGS14, RPL19, RPL4, RAB3GAP1, EPCIP, MAP1S, PCNP, EVI5, KMT2D, TONSL, H1-3, ASIC3, HNRNPM, MAGEH1, NUBPL, CORO7,
CABYR, OSBP2, PADI3, NDST1, GDI2, CPLX2, FBXW10B, BAHCC1, SF3B2, RRBP1, OR7A5, WFDC8, BBS9, LRRC61, RBMS1, MACIR, SERPINH1, YY2, CPLANE1, NHEJ1, USP29, EVPL, OXCT1, MYLK, RIPOR1,
GAPDHS, UBE3A, MRPL22, NAGA, NR2C1, MDN1, GNAI3, KLHL7, HPF1, NPFFR1, TNPO2, GAL3ST1, DDHD2, GGPS1, SLC22A7, KLK2, ITGAL, CRIP1, TFEC, PMS2P5, MZF1, OGA, NKRF, MAGEB3, LNPEP,
SNX3, NCK1, SLC2A9, MAD1L1, HAB1, XIAP, AKAP3, CLCNKB, SEPTIN11, CIRSR, FAN1, ZXDC, QTGAL, GRAMD2B, DGKE, GIT1, LOC399491, AP1G2, MMADHC, FLG, CLDN15, LTB4R, ORC2, PDHA2, PKN1,
PEAK1, EBLN2, LRRC36, TAF7, ASCL1, CRYBB1, MLLT10, ZNF606, LRCH1, PRODH2, ZNF778, ATP5F1C, SLC16A2, DNAJA1, NMT1, CASZ1, OCLM, PPM1G, TRIP4, ASPN, FOXN2, HMGCS1, POLR2G, TROAP, RPL37

Down-regulated or lower (300):
AANAT, ABCA1, ABCD4, ABHD10, ADGRV1, AHDC1, ALG12, ALK, ALPL, AMBP, ANKRD26, ANKRD34C, ANO1, APC2, ARFGEF2, ARFRP1, ARMC8, ARSB, ATAD3A, ATF7, ATG7, ATP1B4, ATP9A, B4GALNT1, BABAM1,
BAIAP2L2, BIK, BTF3P11, BTN2A3P, C5AR2, C9, CACNB4, CACNG2, CAMTA1, CARD8, CARS2, CASK, CAV2, CBLB, CCDC106, CCNF, CD28, CD320, CDC25B, CDH9, CDK17, CENPQ, CFAP68, CFHR2, CHRDL1,
CIDEC, CLEC10A, CLN3, CLNS1A, CLSTN3, CMKLR2, CNKSR2, COLEC11, CRACDL, CREM, CRKL, CRP, CRX, CRYGA, CSF2, CSRP3, CT62, CXCR6, CYP2F1, CYTH4, DEFB4A, DELEC1, DHRS7, DLGAP1, DNAJC28,
DNMT3B, DRD3, DTX3, DYNC2LI1, ELK4, ELP4, ELSPBP1, EMX1, ENTPD2, EPB41L4B, ETV4, EXOSC1, F12, F13B, F2RL3, FAM110B, FAM186A, FDX1, FGF8, FGFBP1, FKRP, FLJ13224, FOXC2, FOXD3, FOXE3,
FSTL4, FUT9, GCM2, GIPR, GLP2R, GLRA2, GP1BA, GRB14, GRIK3, GRM3, GSDME, GSTO1, GTPBP10, GYPE, HBEGF, HPX, HS3ST3B1, HSBP1, HSD3B2, HTR7P1, IER3, IFNA6, IL1RAPL1, IMPG1, IMPG2,
INO80D, IRX5, ISOC1, ITGA2B, JAK3, KCNC1, KCNH1, KCNJ10, KCNV1, KDM4D, KEL, KIAA1654, KNL1, KRT6B, KRT76, KRT84, KRTAP1-3, KYAT3, LAMA1, LARGE1, LHX2, LILRP2, LINC01711, LOC100130331, LOC100130354,
LOC100505960, LPA, LPCAT3, LRFN3, LRP1B, LSM12, LSM14A, MAGEF1, MAN1B1, MAPK4, MGAT4C, MIP, MIR622, MMP3, MOS, MPIG6B, MRPL24, MRPL40, MRPS18C, MRPS22, MSR1, MUSK, MYL2, MYOG, N4BP2L1,
NACA, NBL1, NCBP3, NDEL1, NIN, NOC4L, NOTCH2NLA, NPY2R, NR2F6, NRF1, NRG2, NUDT15, OR2J3, OR7A10, OR7E19P, OR7E87P, OTOF, OTUD7B, OXLD1, P2RY10, PANK3, PAX4, PCDHA2, PCYT1A, PDE5A,
PDE6G, PDX1, PF4V1, PGAP1, PGAP4, PHF24, PI15, PIGT, PIWIL1, PLEKHA5, PLP2, PMPCA, PPIAL4A, PRDM9, PRLR, PRMT8, PRO2964, PRPF38B, PSD, PTGES2, PYGO1, PYY, QSER1, RAB40A, RAD21L1,
RBFOX1, RBM19, RBM4, RESF1, RMI1, RMND5A, RPL13P5, RPL23A, RPL39, RPLP1, RPS23, RXFP3, SAA4, SCAND1, SH2D2A, SH3BP1, SKIC2, SLC17A2, SLC23A2, SLC38A7, SLC49A3, SLC75A1, SLCO1B1, SOCS1, SOX12,
SOX14, SPATA31F2P, SSX3, STYK1, SUPT6H, SYNGR4, TAAR3P, TAS2R8, TBC1D22B, TECPR2, TECTA, TFDP3, THAP7, THSD4, TIAM1, TIGAR, TIMELESS, TIMM8A, TMC7, TMEM121, TNFRSF13B, TNFRSF14, TNFRSF9, TRBV10-2, TRDN,
TRIM33, TRPC7, TSR3, UBE2I, UBE2M, UBE3B, UBXN2B, UNC5C, USP53, USP9X, VCX2, VPS13D, VTN, WDR18, WHRN, ZBP1, ZBTB39, ZNF202, ZNF205-AS1, ZNF266, ZNF324, ZNF385D, ZNF45, ZNF749, ZNF771

Gene set: CELSR3 knockdown 96h HCC515
